CPC010 PC3 24H-BRD-K99582188-10.0
Homo sapiens, Enrichr library LINCS L1000 Chem Pert

Set type: genes differentially expressed after treatment with a drug or compound
Resource: https://clue.io/

Up-regulated or higher (18):
TBC1D1, PLXDC1, RNGTT, PLP1, HSPG2, ADCY2, SSTR3, ALDH3A2, NRXN2, SLC22A1, BIRC3, RFX1, NOX1, RFC5, KIAA0509, PLSCR2, CDKN2D, SLC29A1

Down-regulated or lower (75):
ADAM5, ADCY1, ADGRB1, AFM, AGGF1, AKR1C1, ALDH9A1, ALDOA, ALOX12, AMH, ANXA3, APPBP2, ARHGAP33, ARHGDIB, ARHGEF40, ARL1, ARMC8, ASB1, ASB8, ATP5MJ, ATP5PB, ATP6V0A1, AURKA, BAHD1, BOP1,
BTN3A1, C2CD2, CCL5, CD47, CD84, CD86, CENPA, CES3, CIC, CLDN9, CLEC1B, CNIH1, CNTLN, COL4A6, COL5A1, CPNE3, DAXX, DCAKD, DEGS1, DHRS12, DNAJC1, DUSP3, DUSP7, EHMT1, EIF4G1,
EIF5A, ESR1, EYA2, FGFR2, FOLH1, FOS, FXYD3, GAPDH, GFI1B, GORASP2, GPATCH3, GPRASP3, GTF2A1, HAMP, HNRNPH2, JMJD6, KNG1, LSR, PMS2P5, PSME2, RETREG2, SACK1E, TFDP1, TIMM17B, ZC2HC1C
